Gene set: Cd36 Optimizes Fatty Uptake GSE116350 2
Species: Mus musculus
Database: Enrichr library RNAseq Automatic GEO Signatures Mouse
Study: GSE116350
Set type: genes differentially expressed between conditions of a GEO RNA-seq study

Up-regulated or higher (249):
Msmp, Lonrf1, Ednrb, Cndp2, Banp, Arhgap9, Lrrc52, Abcb11, Gm20458, Dmxl2, Tmem144, Prg4, Nat10, Eps8l1, Zfp568, Tigar, Inmt, Gm21083, Pcx, Clec10a, Wdr41, Rab5if, Taco1, Pisd-ps1, Fuca2,
Colec12, Ahnak2, Diablo, Clic5, Syt12, Acy3, Gemin4, Mrps23, Pdcd11, Plekhh1, Tnfrsf12a, Rrp12, Hspb8, Pim1, Clu, Ccl12, Ctsl, Gm14226, Herpud1, Cldn15, Myot, Mid1ip1, Foxn3, Rasl11b, Teddm2,
Aldh3b3, Hagh, Cdc37l1, Efna1, Upb1, Sh3tc1, Eif4a-ps4, Cipc, Prune2, Glul, Fbl-ps2, Golga4, Mybpc2, Pla2g12a, Lcn2, Zfp771, Ogdhl, Mov10l1, Asb10, Prodh, Rab11b-ps2, Ddit3, Cdv3, Mllt11, Fkbp5,
Kcnj14, Snta1, Vdac3-ps1, Ubc, Rmp64, Eif4a1, Rspo1, Tmco4, Bop1, Ubr4, Dera, Dnajb5, Fnip2, Smpd1, Ip6k3, Spc24, Als2, Rnaset2a, Lpin1, Cobll1, Polr3h, Xirp2, Rap1gap2, Grip1, Abcb1b,
Gm8116, Gcnt2, Tom1, Cars1, Sgpl1, Fblim1, AC149090.1, Gns, Rev1, Frmd5, Arfgef2, Jak1, Hmox1, RP23-313J14.7, Lrtm1, Csrp3, Ints4, Cacnb1, Ankrd13b, Angptl7, Mrgpre, Polr2e, Atp6v1b2, Sptbn4, Krt80,
Cox10, Ctsd, Gm14410, Sorbs1, Cpxm2, Hmbs, Hk2, Dct, Zfyve26, Rapgef1, Atxn7, Acta1, Ppp1r3c, Ppp1r12b, Narf, Ephb3, Wfdc1, Ung, Kcnc1, Ackr3, Serpinb1c, Zfp36l2, Aopep, Gdf15, Adprhl1,
Riok3, Fut2b, Mcrip1, Nudt18, Atf4, Acox2, Ptgds, Misp3, Aars1, Gm7367, Mfsd11, Grpel2, Cryab, RP24-152F23.5, Hdac4, Doc2g, Or2v2, Togaram2, Rom1, Dhrs3, Dyrk1a, Plpbp, Tob1, Map2k3, Tead1,
Kbtbd13, Podn, Nlrc3, Hbegf, Mknk2, Rtn4r, Gsg1l, Nfil3, Gfod1, Tmem120a, Mrpl19, Pdhx, Ackr4, Pfkfb2, BC022687, Gm7889, Ankrd9, Rhobtb1, Bri3, Ankrd23, Hmcn2, Scx, Gpr180, Slc25a13, Palmd,
Nherf4, Ppip5k1, Bdh1, Phospho1, Got1, Nrap, Ugp2, Atp6v1h, Igfbp5, Lrrc8e, Optn, Ppfia1, Cacna1g, Mpdu1, Mief2, Mrps18a, Pnrc1, Gbp6, Haus8, D930048N14Rik, Ascc2, Coq10b, Tnip1, Ccn5, Gnb3,
Sorl1, Mettl27, RP23-145I16.3, Xpnpep1, Gcnt1, Ninj1, Mthfd1l, Gck, Mapkapk3, Gm2606, Ankrd55, Sqstm1, Srrm4, Plekhm2, Cnksr1, Plin3, Lhpp, Ppp1r3g, Acaca, Coq10a, Ppara, Slc46a3, Htt, Tef

Down-regulated or lower (250):
1700113H08Rik, 2510009E07Rik, 5830417I10Rik, Aarsd1, Ablim2, Acot1, Acot2, Adck2, Add3, Adh1, Adnp2, Adora1, Adra1b, Agpat3, AI606181, Aldob, Angpt1, Angptl3, Ankrd63, Anln, Apol10b, Apold1, Arap2, Arel1, Arhgap20,
Arhgef10, Armcx3, Armh4, Arrdc3, Asb18, Asb4, Asb5, Bahcc1, BC067074, Bcl11a, Bcl6b, Bcl7a, Bcl9, Bend3, Bmpr1a, C1galt1, Calr3, Camk2n1, Carnmt1, Cbfb, Cc2d2a, Ccdc8, Ccnb2, Ccnd1, Cdc50b,
Cdk6, Cecr2, Cers6, Chrm2, Cideb, Ckap2l, Clec18a, Cntrob, Col5a3, Colq, Corin, Csf2ra, CT868723.1, Ctla4, Cyp3a13, Cyp4f15, Dach1, Dlg3, Dpy19l3, Dpysl3, Dsc2, Dsg2, Ebf1, Eci1, Edn3,
Efemp1, Efna5, Emp2, Enc1, Entpd5, Epb41l3, Ephx2, Errfi1, Etl4, Exoc3l4, Fam217b, Fas, Fbp2, Fgf9, Fggy, Fign, Fitm2, Fkbp10, Fmo4, Fosl2, Fzd8, Galnt7, Garnl3, Gask1b, Gem,
Gfpt2, Gimap6, Gm10600, Gm13301, Gm14387, Gm15899, Gm21596, Gm4294, Gm5708, Gm5859, Gm5987, Gm6445, Gm7334, Gm8281, Gon4l, Grk3, Grk5, Gvin-ps2, Gvin1, Hdac9, Hdgfl3, Hey2, Hhat, Hlx, Hmgcs2,
Hpf1, Impa2, Iqgap3, Itgb6, Kcnj5, Kifc5b, Klf2, Klhl13, L3mbtl3, Lclat1, Lgr6, Lrrc3b, Ltbp1, Ly75, Maged2, Magi3, Map7, Meis1, Mest, Mid2, Mki67, Mllt3, Msantd5f9, Mtf2, Myo5c,
Ncald, Nepn, Nfatc2, Nfia, Nhsl1, Npas2, Nphp3, Nudt11, Nxn, P3h4, Pabir2, Pck1, Pde3a, Penk, Pfkfb1, Phactr2, Phkg1, Pkd2l2, Plagl1, Plat, Plekha5, Plin5, Plk3, Plod2, Plscr2,
Plvap, Pnma8b, Ppip5k2, Ppp1r10, Ppp1r3d, Ppp2r3a, Prc1, Prdx4, Prps2, Prrg1, Ptpro, Pxmp4, Pxylp1, Rab11b, Rab37, Rabgap1l, Retsat, Rftn1, Rftn2, Rgs2, Rgs5, Rgs7, Rnf207, Rnls, Rpl30-ps10,
Sbsn, Cd36, Scarb2, Scube1, Serpinc1, Sertad2, Sgk1, Slc22a3, Slc27a1, Slc40a1, Slc9a2, Slit2, Smad3, Smim5, Sorcs2, Stk17b, Sybu, Tac1, Tent5a, Tesmin, Tet1, Tfpi, Tigit, Tmem135, Tmem47,
Tmem64, Tmem71, Tmpo, Tmx4, Tnfrsf19, Top2a, Tox, Tox3, Trpm4, Trub1, Tshz1, Ttc9, Tuba1b, Tubb3, Ubxn10, Vma21, Vsig10, Wls, Yes1, Zfp1003, Zfp950, Zfp963, Zfp974, Zfp979, Zim1
